Gene set: RPL7A
Species: Homo sapiens
Database: Harmonizome dataset CM4AI KOLF21J CRISPRi Gene Perturbation Atlas
Description: ribosomal protein L7a. Cytoplasmic ribosomes, organelles that catalyze protein synthesis, consist of a small 40S subunit and a large 60S subunit. Together these subunits are composed of 4 RNA species and approximately 80 structurally distinct proteins. This gene encodes a ribosomal protein that is a component of the 60S subunit. The protein belongs to the L7AE family of ribosomal proteins. It can interact with a subclass of nuclear hormone receptors, including thyroid hormone receptor, and inhibit their ability to transactivate by preventing their binding to their DNA response elements. This gene is included in the surfeit gene cluster, a group of very tightly linked genes that do not share sequence similarity. It is co-transcribed with the U24, U36a, U36b, and U36c small nucleolar RNA genes, which are located in its second, fifth, fourth, and sixth introns, respectively. This gene rearranges with the trk proto-oncogene to form the chimeric oncogene trk-2h, which encodes an oncoprotein consisting of the N terminus of ribosomal protein L7a fused to the receptor tyrosine kinase domain of trk. As is typical for genes encoding ribosomal proteins, there are multiple processed pseudogenes of this gene dispersed through the genome. [provided by RefSeq, Jul 2008] (NCBI Entrez Gene Database, 6130)
Set type: gene perturbation
Association: gene-gene perturbation associations by differential expression of gene A following perturbation of gene B
Measurement: gene expression by RNA-seq

Increased expression (43):
H4C16, GGT1, ACHE, GUCA1B, SIK1, DCDC1, ZNF354B, PRSS35, C16orf86, ERI3, BMI1, ERVH48-1, H2BC26, H2BC14, HPSE, SLC1A4, C4orf50, MMD2, CASKIN1, PABPC1, SPAG1, NATD1, CYP7B1, SCML1, TIGD2,
CDH12, APBB1, IL18, PRUNE2, CCDC171, ZNF416, KIAA0319L, ADGRA3, EFCAB6, SNRNP40, MAPK12, ZNF674, HTR2B, SKAP1, COL28A1, MATN4, BTN2A2, ENO3

Decreased expression (30):
- RPL7A (ribosomal protein L7a)
- CCDC51 (coiled-coil domain containing 51)
- ACBD5 (acyl-CoA binding domain containing 5)
- ID3 (inhibitor of DNA binding 3)
- MARK4 (microtubule affinity regulating kinase 4)
- PRSS12 (serine protease 12)
- EID2 (EP300 interacting inhibitor of differentiation 2)
- DUSP18 (dual specificity phosphatase 18)
- POU2F2 (POU class 2 homeobox 2)
- DDX31 (DEAD-box helicase 31)
- TRABD (TraB domain containing)
- NOSTRIN (nitric oxide synthase trafficking)
- KIF5A (kinesin family member 5A)
- ESCO2 (establishment of sister chromatid cohesion N-acetyltransferase 2)
- SHFL (shiftless antiviral inhibitor of ribosomal frameshifting)
- NPHP3 (nephrocystin 3)
- ZNF41 (zinc finger protein 41)
- PML (PML nuclear body scaffold)
- ZNF493 (zinc finger protein 493)
- KBTBD8 (kelch repeat and BTB domain containing 8)
- TAC3 (tachykinin precursor 3)
- LAPTM4A (lysosomal protein transmembrane 4 alpha)
- ATXN1L (ataxin 1 like)
- KIF26B (kinesin family member 26B)
- FEM1C (fem-1 homolog C)
- ASS1 (argininosuccinate synthase 1)
- RRP12 (ribosomal RNA processing 12 homolog)
- TNFAIP1 (TNF alpha induced protein 1)
- SCAF1 (SR-related CTD associated factor 1)
- HEMK2 (HemK methyltransferase 2, ETF1 glutamine and histone H4 lysine)
